# clioquinol-3084

Organism: Homo sapiens
Source: Harmonizome dataset CMAP Signatures of Differentially Expressed Genes for Small Molecules
Set type: small molecule perturbation
Association: gene-small molecule associations by differential expression of gene following small molecule perturbation
Measurement: gene expression by microarray

Increased expression (100):
- ADAMDEC1 (ADAM like decysin 1)
- ADISSP (adipose secreted signaling protein)
- ARL4C (ARF like GTPase 4C)
- ATF3 (activating transcription factor 3)
- BIN1 (bridging integrator 1)
- BIRC3 (baculoviral IAP repeat containing 3)
- BLZF1 (basic leucine zipper nuclear factor 1)
- C1QA (complement C1q A chain)
- CD44 (CD44 molecule (IN blood group))
- CDA (cytidine deaminase)
- CDKN1C (cyclin dependent kinase inhibitor 1C)
- CELSR3 (cadherin EGF LAG seven-pass G-type receptor 3)
- CEMIP2 (cell migration inducing hyaluronidase 2)
- CLIP2 (CAP-Gly domain containing linker protein 2)
- CPN2 (carboxypeptidase N subunit 2)
- CR1 (complement C3b/C4b receptor 1 (Knops blood group))
- CREM (cAMP responsive element modulator)
- CSRP2 (cysteine and glycine rich protein 2)
- CTSZ (cathepsin Z)
- DDN (dendrin)
- DLG4 (discs large MAGUK scaffold protein 4)
- DRD5 (dopamine receptor D5)
- EDRF1 (erythroid differentiation regulatory factor 1)
- ETV4 (ETS variant transcription factor 4)
- FAM131A (family with sequence similarity 131 member A)
- FCGR3B (Fc gamma receptor IIIb)
- FLRT2 (fibronectin leucine rich transmembrane protein 2)
- FLT1 (fms related receptor tyrosine kinase 1)
- FOSL2 (FOS like 2, AP-1 transcription factor subunit)
- FOXD2 (forkhead box D2)
- FST (follistatin)
- GEM (GTP binding protein overexpressed in skeletal muscle)
- GOSR2 (golgi SNAP receptor complex member 2)
- HCAR3 (hydroxycarboxylic acid receptor 3)
- HOXD11 (homeobox D11)
- HRH3 (histamine receptor H3)
- ICAM1 (intercellular adhesion molecule 1)
- IFIT1 (interferon induced protein with tetratricopeptide repeats 1)
- IFIT2 (interferon induced protein with tetratricopeptide repeats 2)
- IGHMBP2 (immunoglobulin mu DNA binding protein 2)
- IGLL1 (immunoglobulin lambda like polypeptide 1)
- IL1B (interleukin 1 beta)
- IL1R1 (interleukin 1 receptor type 1)
- IL24 (interleukin 24)
- INPP5J (inositol polyphosphate-5-phosphatase J)
- KCNG1 (potassium voltage-gated channel modifier subfamily G member 1)
- KLHL36 (kelch like family member 36)
- MAFF (MAF bZIP transcription factor F)
- MAOA (monoamine oxidase A)
- MAPK11 (mitogen-activated protein kinase 11)
- MMP1 (matrix metallopeptidase 1)
- MMP14 (matrix metallopeptidase 14)
- MT1E (metallothionein 1E)
- MT1F (metallothionein 1F)
- MT1G (metallothionein 1G)
- MT1H (metallothionein 1H)
- MT1HL1 (metallothionein 1H like 1)
- MT1M (metallothionein 1M)
- MT1X (metallothionein 1X)
- MT2A (metallothionein 2A)
- MTAP (methylthioadenosine phosphorylase)
- MX1 (MX dynamin like GTPase 1)
- NR2F2 (nuclear receptor subfamily 2 group F member 2)
- NR4A3 (nuclear receptor subfamily 4 group A member 3)
- NRF1 (nuclear respiratory factor 1)
- NRP1 (neuropilin 1)
- NTRK2 (neurotrophic receptor tyrosine kinase 2)
- NUDCD3 (NudC domain containing 3)
- OAS3 (2'-5'-oligoadenylate synthetase 3)
- OASL (2'-5'-oligoadenylate synthetase like)
- PCBP4 (poly(rC) binding protein 4)
- PCLO (piccolo presynaptic cytomatrix protein)
- PHLDA1 (pleckstrin homology like domain family A member 1)
- PRR7 (proline rich 7, synaptic)
- PRX (periaxin)
- PTGES (prostaglandin E synthase)
- PTGS2 (prostaglandin-endoperoxide synthase 2)
- RAB11FIP3 (RAB11 family interacting protein 3)
- RAD52 (RAD52 DNA repair protein)
- RASAL1 (RAS protein activator like 1)
- RELN (reelin)
- RUNX2 (RUNX family transcription factor 2)
- SAYSD1 (SAYSVFN motif domain containing 1)
- SERPINB2 (serpin family B member 2)
- SH3BGR (SH3 domain binding glutamate rich protein)
- SHMT1 (serine hydroxymethyltransferase 1)
- SIX3 (SIX homeobox 3)
- SLC9A1 (solute carrier family 9 member A1)
- SNAP25 (synaptosome associated protein 25)
- SYN3 (synapsin III)
- TEX14 (testis expressed 14, intercellular bridge forming factor)
- TEX15 (testis expressed 15, meiosis and synapsis associated)
- THBS1 (thrombospondin 1)
- TMEM176B (transmembrane protein 176B)
- TNFRSF11B (TNF receptor superfamily member 11b)
- TNFSF15 (TNF superfamily member 15)
- TRIM3 (tripartite motif containing 3)
- TSC22D1 (TSC22 domain family member 1)
- VGF (VGF nerve growth factor inducible)
- ZXDB (zinc finger X-linked duplicated B)

Decreased expression (99):
A1CF, AAAS, ACYP1, AGPAT3, AP4M1, APOBEC3B, BEND5, BTBD2, BTBD8, C14orf93, CHRNB1, CHST10, CLDN15, CTSO, DECR2, DEXI, DNMBP, ELSPBP1, ENDOD1, F13A1, FBXW4P1, FCGR1A, FES, FGF9, GABRA2,
GAMT, GDAP1, GPR132, GSDMD, GSTZ1, GTF2A1, GTF3C5, HAMP, HDHD3, HIVEP3, HMGA2, HSPA4L, KANSL1L, KCNA3, KCNMB1, KCNS1, KIF20A, KIF23, LGR4, LINC00339, LOC730101, LSM14B, MBTD1, METTL8, MRNIP,
MRPL28, MS4A6A, NCS1, P2RY6, PCDHGB5, PDE6C, PDGFRL, PGP, PLCB3, PRF1, PSG4, PUS7L, PYGB, QSER1, QTRT1, RPL23AP32, RRAGB, SCD5, SCGB2A2, SIL1, SIRT6, SLC15A3, SLC29A3, SOX12, ST7L,
STX11, SURF2, SUV39H2, TEC, THBS3, TIAM2, TIGD6, TMEM140, TNFRSF13B, TPM3, TRAPPC14, TRIM45, TSC22D4, TTC23, TUT1, UPK3A, VNN1, WASF3, ZC2HC1A, ZHX2, ZNF280B, ZNF552, ZNF696, ZNF862
